Gene list: MKNK2 knockdown 96h HA1E
Species: Homo sapiens
Database: Enrichr library L1000 Kinase and GPCR Perturbations
Set type: genes differentially expressed after knockdown, knockout, mutation or overexpression of the named gene
Resource: https://clue.io/

Up-regulated or higher (300):
KIF4A, IFI30, CRACDL, ZFP30, PRDM1, CLCN7, ALPI, WDR91, LOC400084, DSTYK, CTNNA1, LOC220077, N4BP3, LOC100294145, TEX28, CHMP1A, ENTPD5, DGUOK, BET1L, TCF25, KIF25, WIPF2, LDLR, SNX1, BECN1,
SYNRG, NFKB2, NFKBIE, MYL7, LAMA3, MUM1, ZNF410, MCF2, ESPN, TM2D1, LRRC23, SSX1, SPACA1, DAZAP1, ZNF226, ZFP36L1, RARB, CDH15, ANGEL1, NEU2, FCHSD2, H3C10, FOXD3, ERG28, APOBR,
SV2C, NUDT6, ESRRA, PMCH, CARD8, ACTG1, KLKB1, RPL7A, TRBC2, HIF3A, DIO3, KCTD9, AGAP2, XCR1, ATXN3, BMP10, LOC646934, SDF2, INTS3, LOC79999, MAP4K2, NR3C1, MAPK8IP1, FGF6, LOC100130331,
NUP85, CEMP1, PPFIA2, LRRC37BP1, LDHC, ASMT, TNNT2, AATF, RPS19, UBE2I, SKA1, SLC5A5, DPF2, NBR1, FH, MYO7A, SSRP1, SHANK1, TEKT2, PLA2G15, DYRK1B, INTS1, KLHL36, TMEM143, ETAA1,
PPIA, THSD7A, SOX21, CACNA1G, EPCIP, GPR88, TCP1, PVR, KDM3A, SMARCA4, LCN1, NRDE2, WASF2, CACNA1S, KRT8P12, ZMIZ1, SAMD14, PAX3, KATNA1, PRKCH, CEP131, SOX3, RPS4X, NR5A1, RPL13A,
ATP13A1, LINC02249, CRYGC, BMP6, DRC9, PSPN, OR7E24, TMEM160, ADCK2, YWHAH-AS1, FHOD1, PRMT7, BZW2, LETM1, RPSA, ATRN, ZPR1P1, FKRP, PIGO, ROBO4, CYP4F8, MLLT10, WFDC8, RPLP0, IRGC,
SLC38A1, PTPRS, GTPBP1, C13ORF41, SHH, IGKV1-5, ANGPTL7, TGFBR1, ANGPT4, RAX, PAOX, INCENP, STIMATE, SLC27A5, MRPL22, STAM, FOXP3, FEZ2, SART1, CDH5, ART4, RPS24, DCTN6, DLG5, PDGFB,
RHBDL1, RELA, DOP1B, KIAA0087, TMEM238L, AANAT, LIMK2, CCNB1, KATNIP, MGAT4A, GPR137, CCNJ, FOXJ2, SOX14, SEC14L3, RHEB, EFCAB11, TMBIM6, BTN2A2, CDC25C, CCDC40, ICE1, TAF7L, COX17, MKRN7P,
OR2B6, FADD, THOC5, GEMIN7, SOX1, GART, LAMP1, IGLV6-57, USP24, RORC, POLG, RPS23, OSM, PGP, EDRF1, COBLL1, COXFA4, FAF1, ACSM1, UBL5, FABP2, MAPK13, CCDC22, CYBC1, RANBP17,
RAD51, PPP2R5D, SPTLC2, LOC441204, MAPK11, SEL1L, MSH3, INSIG1, NR1H4, DEFB126, RPL23AP53, PPARG, MAP4K4, CEP152, KCNK13, TSC22D2, PFN1, ULBP2, TP53TG5, MAP2K6, HLA-F, NECTIN1, FGF22, CORO1B, SYNE3,
TRIP13, CALCB, EXOSC4, EPHB1, ATP9B, FBXO24, LPAL2, NOX3, MVB12B, WRNIP1, NPTXR, IL17B, MAPK4, EXO5, PPP3CA, HOOK1, CSF2, TEDAR, ITIH3, INHA, PSEN2, IFNA6, NOVA2, UGT2A3, HUNK,
GABARAPL2, LHCGR, NDUFAF4, TUBGCP2, ESRRB, CPM, PHEX, ISG20L2, LIFR, PCDHB8, SCRT1, CC2D1A, AVPR2, GSTT4, DNAH7, HTT, MAGEC2, AK1, ST3GAL5, CUL3, TRIM8, DCAKD, SEMA6D, E2F1, RPS18

Down-regulated or lower (300):
AADAC, ABCC9, ABI2, ACAD10, ACADVL, ACTN3, ACVR1B, ADAM12, ADAMTS6, ADRA1A, AKR7A2, ANXA13, API5, APOBEC3G, APOE, ARHGAP6, ARHGEF17, ASAP3, ASIC4, ATAT1, ATP2A3, AURKC, B3GALT1, BAIAP2, BMPR1B,
BPIFA1, BRD7P3, BRINP1, BYSL, C11orf21, C11orf71, C1QBP, CALML4, CAND2, CAPN10, CAPN15, CASR, CCDC30, CD1A, CD1B, CDH18, CDH19, CDK5R1, CDKL2, CEP162, CFAP70, CFLAR, CHRNA3, CHRNA9, CHRNE,
CNTLN, COLEC10, COQ9, CPLANE1, CPLANE2, CRTC1, CRX, CRYBA1, CRYBB2P1, CSNK1G1, CST8, CTNNA3, CUL5, CUL9, CYB5B, CYP27A1, DBR1, DDX31, DGCR5, DNAJC11, DNASE1L2, DOCK5, DOP1A, DST, EFHC1,
EHMT2, EPB41L1, EPOR, ERC2-IT1, ERP44, EVX1, FAM13C, FAP, FDFT1, FGF16, FKBP9, FNDC8, FOXA2, FOXN1, GABRA6, GABRB1, GAREM1, GCGR, GCKR, GJA1, GLRA1, GML, GNAS, GOLGA8G, GP9,
GPR135, GPR31, GPR65, GRIK3, GRM8, H1-6, H3-3B, HDHD3, HEPH, HILPDA, HRH2, HRH3, HTR7P1, HUS1, IFNA2, IFNA7, IGHG1, IL18, IL21, IL4, INHBA, INS, ITGB1, IVL, JPT2,
JUN, KANSL2, KCNA2, KCNA3, KCNE1, KCNH4, KCNJ13, KDM4B, KLF6, KLRA1P, KLRG1, KRT33B, KRT84, LARGE1, LFNG, LGALS13, LILRB3, LIM2, LINC00574, LLGL1, LOC100129250, LOC100131510, LOC100131532, LRAT, LRRN2,
MAP6D1, MED13, MED8, MIA3, MMP20, MRPL3, MRPL4, MT4, MTOR, MUC1, MUSK, N4BP2L1, NABP1, NACA4P, NCOA2, NLE1, NLK, NPVF, NR2C1, NR5A2, NR6A1, NSD3, NUDT7, OR10C1, OR10H2,
OR1A1, OR1D2, OR7E47P, PADI4, PARK7, PARVA, PCDHGA9, PDE6G, PDZD2, PEX1, PGAP1, PGGHG, PHAF1, PHF24, PHLPP1, PIERCE1, PIK3C3, PIK3CB, PKD2, PLA2G6, PLA2R1, PLCB2, PLEKHG3, POU6F1, PPAN,
PPIEL, PPP1CB, PPP4R1, PPP4R2, PRDM14, PRR14L, PRSS1, PSD, PSMD4, PSORS1C1, PWAR5, RAB3IL1, RARS2, RASAL2, RBM26, RCOR3, RDH16, RFX2, RGS6, RND2, RNF122, RNF2, RPA4, RPL30, RRM1,
RSPH14, RSRC2, RUNX2, SCAMP1, SCN10A, SCN2B, SCUBE3, SEC31B, SIGLEC5, SLC14A1, SLC14A2, SLC17A6, SLC19A1, SLC20A2, SLC24A2, SLC38A12, SLC66A1, SLC6A2, SLC7A8, SLC8A1, SLC9A5, SPAG16, SST, STX16, STXBP6,
SULF1, SURF1, SV2A, SYK, SYNGR4, TCF7, TCTA, TERF2IP, TEX41, THTPA, TLR4, TMEM185B, TMEM59L, TNK1, TNK2, TRIM45, TRIM48, TRPM6, TSPAN32, TSPY1, TSSK1B, UBR2, UGGT2, ULK4, UPB1,
URB1, WASL, ZBTB3, ZBTB43, ZDHHC8BP, ZKSCAN7, ZNF132, ZNF208, ZNF273, ZNF280D, ZNF33B, ZNF358, ZNF391, ZNF419, ZNF430, ZNF460, ZNF484, ZNF492, ZNF528, ZNF544, ZNF606, ZNF614, ZNF692, ZNF778, ZWINT
